# tanespimycin-1159

Organism: Homo sapiens
Source: Harmonizome dataset CMAP Signatures of Differentially Expressed Genes for Small Molecules
Set type: small molecule perturbation
Association: gene-small molecule associations by differential expression of gene following small molecule perturbation
Measurement: gene expression by microarray

Increased expression (97):
- ABHD3 (abhydrolase domain containing 3, phospholipase)
- AHSA1 (activator of HSP90 ATPase activity 1)
- AREG (amphiregulin)
- ARHGAP25 (Rho GTPase activating protein 25)
- ARL4C (ARF like GTPase 4C)
- ATG12 (autophagy related 12)
- ATP1B1 (ATPase Na+/K+ transporting subunit beta 1)
- AVPI1 (arginine vasopressin induced 1)
- BAG3 (BAG cochaperone 3)
- BST2 (bone marrow stromal cell antigen 2)
- CACNG4 (calcium voltage-gated channel auxiliary subunit gamma 4)
- CACYBP (calcyclin binding protein)
- CASP1 (caspase 1)
- CD86 (CD86 molecule)
- CFLAR (CASP8 and FADD like apoptosis regulator)
- CHORDC1 (cysteine and histidine rich domain containing 1)
- CREM (cAMP responsive element modulator)
- CRYZ (crystallin zeta)
- CTBP2 (C-terminal binding protein 2)
- CTSZ (cathepsin Z)
- CYP2W1 (cytochrome P450 family 2 subfamily W member 1)
- CYP3A5 (cytochrome P450 family 3 subfamily A member 5)
- DNAJA1 (DnaJ heat shock protein family (Hsp40) member A1)
- DNAJA4 (DnaJ heat shock protein family (Hsp40) member A4)
- DNAJB1 (DnaJ heat shock protein family (Hsp40) member B1)
- DNAJB4 (DnaJ heat shock protein family (Hsp40) member B4)
- DUSP4 (dual specificity phosphatase 4)
- FAM13A (family with sequence similarity 13 member A)
- FAS (Fas cell surface death receptor)
- FCGR2C (Fc gamma receptor IIc (gene/pseudogene))
- FEZ2 (fasciculation and elongation protein zeta 2)
- FKBP4 (FKBP prolyl isomerase 4)
- FLOT1 (flotillin 1)
- G0S2 (G0/G1 switch 2)
- GTF2IRD1 (GTF2I repeat domain containing 1)
- GTF3C3 (general transcription factor IIIC subunit 3)
- HIBCH (3-hydroxyisobutyryl-CoA hydrolase)
- HNRNPD (heterogeneous nuclear ribonucleoprotein D)
- HSP90AA1 (heat shock protein 90 alpha family class A member 1)
- HSP90AB1 (heat shock protein 90 alpha family class B member 1)
- HSPA1L (heat shock protein family A (Hsp70) member 1 like)
- HSPA4 (heat shock protein family A (Hsp70) member 4)
- HSPA4L (heat shock protein family A (Hsp70) member 4 like)
- HSPA8 (heat shock protein family A (Hsp70) member 8)
- HSPB1 (heat shock protein family B (small) member 1)
- HSPH1 (heat shock protein family H (Hsp110) member 1)
- ICAM1 (intercellular adhesion molecule 1)
- IL10RA (interleukin 10 receptor subunit alpha)
- IL18RAP (interleukin 18 receptor accessory protein)
- IL1RN (interleukin 1 receptor antagonist)
- IL7R (interleukin 7 receptor)
- INO80B (INO80 complex subunit B)
- KIAA0753 (KIAA0753)
- KLF6 (KLF transcription factor 6)
- LSM14B (LSM family member 14B)
- MBNL2 (muscleblind like splicing regulator 2)
- MBOAT7 (membrane bound acylglycerophosphatidylinositol O-acyltransferase MBOAT7)
- MEF2D (myocyte enhancer factor 2D)
- MPP2 (MAGUK p55 scaffold protein 2)
- MS4A6A (membrane spanning 4-domains A6A)
- NDRG2 (NDRG family member 2)
- NECAB2 (N-terminal EF-hand calcium binding protein 2)
- NR4A2 (nuclear receptor subfamily 4 group A member 2)
- NR4A3 (nuclear receptor subfamily 4 group A member 3)
- NXF2 (nuclear RNA export factor 2)
- OGA (O-GlcNAcase)
- P4HA2 (prolyl 4-hydroxylase subunit alpha 2)
- PDE4B (phosphodiesterase 4B)
- PHACTR2 (phosphatase and actin regulator 2)
- PHTF1 (putative homeodomain transcription factor 1)
- PHTF2 (putative homeodomain transcription factor 2)
- PIP5K1A (phosphatidylinositol-4-phosphate 5-kinase type 1 alpha)
- PLOD1 (procollagen-lysine,2-oxoglutarate 5-dioxygenase 1)
- PPID (peptidylprolyl isomerase D)
- PRKACB (protein kinase cAMP-activated catalytic subunit beta)
- PWAR5 (Prader Willi/Angelman region RNA 5)
- RAB13 (RAB13, member RAS oncogene family)
- RIPK2 (receptor interacting serine/threonine kinase 2)
- RNF25 (ring finger protein 25)
- SAT1 (spermidine/spermine N1-acetyltransferase 1)
- SELENOW (selenoprotein W)
- SIPA1L1 (signal induced proliferation associated 1 like 1)
- SLC5A3 (solute carrier family 5 member 3)
- SNAP23 (synaptosome associated protein 23)
- SPATS2L (spermatogenesis associated serine rich 2 like)
- SPTAN1 (spectrin alpha, non-erythrocytic 1)
- ST13 (ST13 Hsp70 interacting protein)
- ST3GAL5 (ST3 beta-galactoside alpha-2,3-sialyltransferase 5)
- STIP1 (stress induced phosphoprotein 1)
- THBS1 (thrombospondin 1)
- TRAF3IP3 (TRAF3 interacting protein 3)
- UBOX5 (U-box domain containing 5)
- VPS13B (vacuolar protein sorting 13 homolog B)
- WDR33 (WD repeat domain 33)
- ZC3H13 (zinc finger CCCH-type containing 13)
- ZNF224 (zinc finger protein 224)
- ZSCAN26 (zinc finger and SCAN domain containing 26)

Decreased expression (99):
COA7, TMEM223, ZNF232, CCNJ, TTI1, ZNF593, TERT, CIDEB, CSF3R, WDR3, MRPL4, CLTCL1, AIRIM, POLR3E, YRDC, UBIAD1, MYC, OTUD3, MICALL2, RSAD1, C11orf21, TWNK, LTBR, ADRB2, NOL6,
NXT1, SLC38A10, CCDC25, DFFB, KBTBD11, ST3GAL1, POLR1G, PIM2, NACC2, ZBED1, RRS1, PGM1, DZANK1, DNAAF2, CCDC86, PIEZO1, RNF144A, SLC25A17, ADISSP, STIMATE, DPH2, NR1D2, SREK1IP1, TAF4B, METTL8,
ZNF480, TIMM22, PCF11, SCO2, ITGAX, DUSP2, P2RY6, CSK, TUBA3C, DLEU1, ENTR1, CARD9, MAT2A, HRAS, NCF1C, SCRIB, ENDOG, PUS7, RRP9, IMPDH1, GCH1, LGR4, CLSPN, SCAP, RRP1,
CHST12, PPP6R3, SLC29A2, CCDC88C, METTL1, DDX10, KRI1, ANKRD28, REXO4, DECR2, ZSCAN5A, G6PD, RABEPK, BATF3, FHOD1, PMM2, BRIX1, NFE2, PTGER2, RIOX1, SETD6, MOSPD3, SLC1A5, NSMF
